# DKK1

Organism: Homo sapiens
Source: Harmonizome dataset LINCS L1000 CMAP CRISPR Knockout Consensus Signatures
Set type: gene perturbation
Association: gene-gene associations by differential expression of gene A following perturbation of gene B
Measurement: gene expression by L1000 assay

dickkopf WNT signaling pathway inhibitor 1. This gene encodes a protein that is a member of the dickkopf family. It is a secreted protein with two cysteine rich regions and is involved in embryonic development through its inhibition of the WNT signaling pathway. Elevated levels of DKK1 in bone marrow plasma and peripheral blood is associated with the presence of osteolytic bone lesions in patients with multiple myeloma. [provided by RefSeq, Jul 2008] (NCBI Entrez Gene Database, 22943)

Increased expression (250):
IFIT1, IFI44L, ISG15, IFI44, TNFSF10, H1-10, EIF5A, OAS2, IFITM1, XPO7, PRDX2, COG7, IFIT3, OAS1, IFI27, TFPI, IFI6, MX1, LGALS1, BST2, OAS3, GRB7, SLC15A2, NEBL, HPRT1,
ANXA2, CASP1, RSAD2, LGALS13, STEAP1, STK10, PROM1, SDC1, KYNU, HERC6, SELL, ID3, PLK1, MDFIC, CD59, GNAS, CLTB, CYB5A, ITGA4, MDK, KRT5, PSMB9, MMP10, PITX1, JAG2,
NDN, LPAR6, IFITM3, ITM2C, GABRP, PIN1, TSPAN13, SLC6A14, SERPINB9, AQP3, DEPP1, IFRD2, EPCAM, THBS1, MX2, CLDN10, AK4, TIMM9, SAMHD1, USP18, DEFB1, NQO1, TRIM22, PRMT1, HSP90B2P,
MECOM, GYPC, ANXA6, PLLP, RPS14P3, S100A2, TARBP1, RFNG, IMPA2, CST1, SCD, TJP2, OSBPL3, CSRP2, DKK1, TMED9, IFIH1, ANXA2P2, SPARC, NOL3, HERC5, ITGA6, SNHG32, ACTA2, ADH5,
PHF11, HIGD2A, COL18A1, CYP2J2, XIC, DHRS3, HLA-B, H2AC25, DPYD, CAPNS1, PDZD2, CD58, IFIT5, RIGI, ALDH5A1, DHRS9, SPRED2, MICA, ATP5F1C, SLC47A1, CCDC85B, PIEZO1, COL10A1, PAK1, TADA2A,
LAMB3, MIA, LSR, WNT5A, MAL, MRPS16, GPC4, ST6GAL1, SPRY4, CEBPB, GANAB, LCN2, TRIB2, NHP2, CASP10, LTA4H, PODXL, MRPS7, SST, SERPINB6, CX3CL1, EAF2, BBLN, RGS2, PSAP,
SERPINA3, NR2F2, CXCL12, POLE3, EIF4EBP1, C3, ANOS1, LHFPL6, NQO2, CNPY3, RGCC, LINC00623, PIP5K1B, FABP4, ACP3, SP110, MRPS2, CDCA4, SIVA1, RPP40, MAT2B, GSTP1, ALAD, FZD5, FXN,
UBE2L6, PITPNC1, FXYD2, KLHDC3, USP6NL, EIF3K, CSTB, F2RL1, PCSK1N, LGALS9, DMTF1, NPM1, EEF1A2, ASRGL1, S100A10, MRPS18A, TAGLN2, PLAU, MNAT1, INHBB, RPS5, CNOT8, COL4A2, MAFB, VCAN,
RNASEH2A, ATF4, CD48, CA2, CYB561, GPRC5C, FABP7, CHRDL1, GSTZ1, ADAM28, PSMA7, SLC25A1, PSCA, ARHGAP15, CXCL14, CREB3L1, CBR3, ACTB, GALNT14, FASN, HSP90AB1, NME4, EIF2S2, JPT1, IL15,
TMEM160, TDP1, EVL, MBOAT7, C1orf54, SET, TTC1, RBM42, RGS10, HSD11B2, CYC1, KLK10, IFITM2, BACE2, APOL1, SH2B3, KRT13, SH3GLB2, CHST15, HTRA1, EXOSC5, EMP2, TXNIP, GATD3, BLNK

Decreased expression (248):
PCNA, MAP7, MAGEA3, SLC38A1, TYMS, F13A1, CADM1, CXCL13, DLK1, AUTS2, MAF, DCLK1, ZBTB18, TFF3, CDH17, ADAM9, MT1M, TOB2, AKAP8, ANKRD10, SLC2A3, GNG11, ALOX5, ACSL1, CHD7,
CD163, SCGB1D2, RHOB, CANT1, WSB1, SCGB2A2, GALNT1, BTBD3, PPFIA1, USP47, FCER1G, CHGB, PCP4, AGR2, PDE10A, LSM5, COL6A3, SAMSN1, ANKRD11, DPYSL3, ZBTB16, TENT4A, PHACTR2, CD9, TPSAB1,
BRD4, HMGB2, PCLAF, PBX1, SLC25A46, RESF1, CHI3L2, ATP8A1, CLU, PAX5, REV3L, ANK2, MTCL1, PRKCZ, SIRT3, CLPX, LRRFIP1, TGFBR3, NIT1, XPNPEP1, FBXO21, SOCS1, CUX1, CHD4, GOLGA8A,
FUCA1, SLN, SLC26A2, UAP1, ALOX5AP, HGSNAT, LMNA, ATP2B1, PRUNE2, EIF4G1, CHI3L1, TLE4, NOVA1, PCDH9, KIF5B, HSPB8, GLS, BIK, COL6A1, BTG2, TPD52L1, RPS6KA5, KCNJ2, PSD3, DEGS1,
TMEM87A, SLC24A3, ADAMTS1, UPF3A, APMAP, RTN2, SECISBP2L, TMEM45A, DKFZP586I1420, ABAT, GRIA2, ACTC1, PLCB4, AVL9, C1S, ESF1, DCT, ANKRD12, EP300, SNAP25, PLTP, MICAL2, PDIA4, H2AX, GATA6,
COBL, PHYH, CFD, PIP, TMEM158, RPS4Y1, MIR22HG, TNFSF13, PMP22, ITM2A, LTF, NEO1, MAGEA12, TULP4, DGCR8, NADK, ABCB1, KMT5B, NFASC, MMP2, SRD5A1, ATP1B3, ZNF160, SOS2, NOP56,
TFPI2, RHOBTB3, DUSP1, DIP2A, CACNA2D2, CPB1, IRS2, QSOX1, ELANE, KDM5D, DDX3Y, SOX9, GNG12, POU2AF1, CEP170, VSIG4, ARL4A, C3AR1, WT1, FBXW12, NBPF10, NTRK2, SYNE1, TOP2B, NAV2,
MAOB, TGOLN2, NASP, SLC7A8, SACS, SERPING1, BASP1, MTUS1, THOC2, PENK, SLC25A13, KRAS, DDR2, HOXC6, ZWINT, NPM3, EPHX2, ZZEF1, TPPP3, CCL18, XCL1, ZNF281, TRRAP, RUFY3, CCP110,
CDK19, DSC2, CRISP3, ST6GALNAC5, SETBP1, MYO6, MS4A3, UBE4A, EIF1AY, C1QB, AGAP1, SELENBP1, DNMT1, NAA15, SNTB2, DYNC1LI2, MAN2A1, TRIO, TNNC2, FCGBP, TAF1D, NPTN, CSRP1, ADARB1, C1QA,
SIK3, BIRC2, CHD8, TARP, ADSS2, DIXDC1, NEFM, SAXO6, HK2, STC2, BCL2L14, AK1, YAP1, CENPE, ZBTB20, ZNF148, SLC36A1, ACAA2, MYB, HYOU1, DUSP4, TAX1BP1, MXRA7

Link: https://ncbi.nlm.nih.gov/gene/22943
